Pitavastatin (Calcium)_A549
Homo sapiens, Harmonizome dataset Tahoe Therapeutics Tahoe 100M Perturbation Atlas

Pitavastatin (Calcium) perturbation in A549 cell line (Tahoe Therapeutics)

Set type: drug perturbation
Association: gene-drug perturbation associations by differential expression of gene following drug perturbation
Measurement: gene expression by RNA-seq

Increased expression (100):
TXNRD1, SPTBN1, KYNU, CEMIP, PTPRJ, MYH9, ABTB2, CYP24A1, SMAD3, SOD2, PTGS2, GRB10, NAMPT, TNIP1, HIF1A, KLF7, HSPA8, KLF6, DSCAM, LHFPL2, RASA2, MYO1B, ANXA1, NRIP1, SPAG9,
GPRIN3, GPAT3, ACSL4, KDM3A, GPCPD1, APP, PHLDB2, RAB27B, HNRNPA2B1, RFFL, PLEC, PPP1R15A, AMPD3, EREG, FNDC3B, RHOB, XDH, RPL4, FGD6, RIPK2, AKR1C1, PDCD6IP, STAT1, COXFA4L3, STC1,
AKR1C2, PDZD8, NGLY1, BMAL2, UBQLN1, GFPT2, PALM2AKAP2, SQOR, B4GALT5, ROBO1, USP9X, RPSA, FMNL2, TMSB4X, GBE1, NPM1, IFNGR1, RAD21, RARB, ETNK1, IRAK2, RAB11FIP1, DENND5A, ARRDC3, H1-4,
CYTH1, HSP90AB1, RPS15A, ENTPD4, KCNK1, TDRD7, PTPRN2, HSPA5, PPM1A, CFLAR, ANO6, UBE2E1, TMOD1, SOCS6, KPNA1, SCD, SERINC1, SNRNP200, RNF19B, ATP2B1, ABCA1, RPL41, SMOX, CTSL, LARGE1

Decreased expression (100):
GAPDH IGFBP3 VIM TMSB10 NDRG1 ACTG1 IGFBP4 PABPC1 EFNA5 POTEF RPS6 SERPINE1 GPRC5A FTH1 AKAP12 SIPA1L3 UACA EGFR KRT81 RPS19 PDE4D PFN1 CA12 EIF1 CCDC88A
THSD4 MYADM ANXA2 AXL MT2A S100A6 TBC1D8 PITPNC1 FLNB HMGA1 EGR1 ZCCHC7 P4HB KIRREL3 SLC35F3 LIMCH1 RPS16 GOLGA4 MCL1 ARIH1 RIN2 EHBP1 ARHGAP26 HSP90B1 ANXA4
ZFP36L1 PCBP2 FTL PKM RPLP1 MT1X SHANK2 HIP1 BASP1 CRIM1 RND3 MAML3 PRKCA ZBTB20 RPL28 S100A10 RPS13 SMYD3 RPS23 HERC4 FBXO11 ABL2 GOLGB1 NFAT5 EIF2AK2
ASTN2 PTMA TM4SF1 PDE10A ASAP1 BPTF RNF213 RPL35A AKAP9 KTN1 MYO10 TPM4 RPL8 PTBP3 TPM1 USP34 MKLN1 RPS11 JMJD1C SRGAP1 PACS1 UBC ATP1B1 RAB1A ALCAM
